Gene set: Sildenafil
Species: Homo sapiens
Database: Enrichr library LINCS L1000 Chem Pert Consensus Sigs
Set type: genes differentially expressed after treatment with a drug or compound
Resource: https://maayanlab.cloud/sigcom-lincs/#/Download

Up-regulated or higher (244):
ABCA8, AKR1B10, AMIGO2, APLP1, AR, ASPH, ASPM, ATAD2, ATP1A2, AURKB, B4GAT1, BAALC, BTBD3, CA12, CA2, CADM1, CALML3, CALML5, CALR, CCDC85B, CCDC86, CCNA2, CCNB1, CDC20, CDC42,
CDC7, CDCA3, CDH19, CDSN, CHI3L2, COL4A5, COL4A6, COPS4, COX7A1, CRK, CSRP1, CST6, CX3CR1, CXCL14, CYC1, CYTL1, DDX47, DENND1B, DLD, DLGAP5, DNAJA3, DSC1, DSG1, DUT, EEF1A2,
EFR3A, ENPP1, FABP7, FANCL, FASTKD2, FASTKD3, FBXO3, FCN3, FEN1, FGFR1, FOCAD, FRZB, GEMIN4, GINS1, GINS2, GJA1, GNAS, GOLGA8A, GOLT1B, GPAA1, GPER1, GRP, GRWD1, GTSE1, GYS1,
HAPLN1, HEY2, HMOX2, HNRNPR, HOPX, HOXA5, HPGD, HSPA2, HSPA8, HSPB7, ID2, IFRD2, INSM1, ISOC2, JCHAIN, KCNS3, KIF18B, KIF20A, KLHL9, KLK5, KPNA2, KRT7, LAMA4, LDHA, LMNB1,
LMO3, LPAR1, LRP8, LSM5, LTF, LUM, LY6E, LYPD3, MAGED1, MAP2K7, MARCKSL1, MCM10, MCM3, MCM4, MCM5, MCM6, MEOX2, MIA, MMADHC, MN1, MPPED2, MRM3, MRPL13, MRPL15, MRPS12,
MRPS2, MRPS28, MSL1, MT1E, MT3, MTCL1, MTHFD1, MTRR, MYBPC1, NAP1L4, NDFIP1, NDRG4, NDUFB6, NDUFV2, NELFB, NELFCD, NES, NOL11, NSG1, NUP62, NUSAP1, NVL, OBSL1, OXTR, PAFAH1B1,
PCLAF, PCNA, PCSK1N, PDGFD, PFN2, PIEZO2, PLCXD1, PLEKHA5, PLK1, POLE2, POLG2, PON3, POP4, PPA2, PPBP, PPP5C, PRR11, PSMA2, PSMC6, PTN, PTP4A3, PTPRZ1, PUF60, RACGAP1, RAD21,
RAD54B, RANBP6, RBP1, REEP1, REV3L, RGS3, RIC8A, RRM1, RRM2, RTN2, S100B, S100PBP, SALL2, SCRG1, SEZ6L2, SFTPB, SHCBP1, SIX1, SLC25A14, SLC38A2, SMAD1, SMARCD3, SMC1A, SNRNP25, SOBP,
SOSTDC1, SPDL1, SRM, SRSF1, STK32B, SUV39H1, SYNM, TGFB1, THAP11, TIAM1, TK1, TLE4, TMEM164, TMPO, TMX1, TNC, TNFRSF1A, TRAPPC3, TRIM9, TRMT5, TRPS1, TSLIG3A, TUBB3, TUBB4B, TXNDC9,
TYMS, UCHL1, UGDH, UGP2, UNG, UQCRFS1, USP48, VDAC3, VPS72, VTCN1, XPO1, YWHAE, ZBED5, ZBTB20, ZNF160, ZNF43, ZNF512B, ZNF586, ZNF85

Down-regulated or lower (245):
ACE2, ACKR1, ACOT7, ACSL1, ADAMTS1, ADIRF, AGTPBP1, ALCAM, ALDH1A2, ALDH3B1, ALDH6A1, ALDOB, ANXA3, AOC1, APOA2, APOLD1, AREG, ARHGAP26, ASAP2, ASNS, ATF3, ATF4, ATP8A1, AVPI1, BANK1,
BIRC3, BLNK, BPGM, BTG1, C5AR1, CALB1, CALML4, CAPG, CAST, CBS, CCL20, CCN1, CCN2, CD3D, CD55, CD86, CD9, CDC42EP3, CDH1, CDKN1A, CIB1, CLGN, COBLL1, COG5, CREB3L2,
CRISPLD2, CRYL1, CSNK2A2, CST1, CTBS, CTSH, CYP4B1, DACH1, DDIT3, DDIT4, DDX21, DEFB1, DHCR24, DIAPH2, DKK1, DNAJB6, DNAJC6, DVL3, EFNB2, EIF1AY, EIF2AK1, EIF3A, ELF3, ELL2, EMX2,
ENPP4, ETS2, FABP1, FAM171A1, FAM50A, FCGR2C, FGF13, FILIP1L, FOSB, FOSL2, FOXN3, FOXO3, FUCA1, FZD5, G0S2, GAD1, GADD45A, GALNT12, GATA6, GDF15, GEM, GLUD1, GLUL, GPNMB, HEXB,
HLA-DQA1, HMGCS2, HMOX1, HSD11B2, HSPA6, IDO1, IFI27, IL1RN, IL2RG, IL7R, IRF6, IRS2, JAG1, JOSD1, KCTD5, KDM5D, KLF5, KLF6, KRT13, LAMA3, LCK, LCN2, LEF1, LEFTY1, LPAR2,
LTA4H, LY96, LZTS3, MAFF, MAGEA3, MAGEA6, MAL, MAMLD1, MAOA, MAP1LC3B, MAPKAPK5, MCTP1, MICAL1, MMP1, MMP12, MPP1, MS4A4A, MSLN, MTHFD2, MUC16, MUC4, MXI1, MYO5A, NAMPT, NCF2,
NEU1, NPC1, NPC2, NR4A1, NR4A3, NSDHL, NT5E, NUP58, NUPR1, OLFM4, OPTN, OSR2, PALLD, PCK2, PDE2A, PDK4, PDZD8, PDZK1IP1, PELI1, PER2, PHLDA1, PHLDA2, PIR, PLAT, PLAUR,
PLVAP, PMAIP1, PPARG, PPP1R15A, PRKCQ, PSAT1, PTGER4, QPCT, R3HDM2, RASGRP1, RGS2, RIOK3, RIPK2, RNASE6, RPIA, RPS4Y1, RPS6KA2, RRAGD, S100A10, S100A14, S100P, SAT1, SCD, SCNN1A, SERINC5,
SERPINA1, SERPINE2, SERPINI1, SH3YL1, SIK1, SLC19A2, SLC27A2, SLC2A3, SLC35A3, SLC38A1, SLC7A1, SLC7A11, SLC7A7, SORT1, SPINK1, SPINK4, SPINT2, STC1, STEAP1, STX3, STXBP6, SULT1C2, TACSTD2, TBC1D9, TFF1,
TFF3, TGFA, TLR4, TMPRSS2, TNFAIP3, TNIP1, TOX3, TRIB3, TSC22D3, TUFT1, UCP2, UFM1, UPF3A, UPP1, VCL, VEGFA, VIL1, VWF, WLS, ZBTB18
